Organism: Homo sapiens
Source: Harmonizome dataset LINCS L1000 CMAP Signatures of Differentially Expressed Genes for Small Molecules
Set type: small molecule perturbation
Association: gene-small molecule associations by differential expression of gene following small molecule perturbation
Measurement: gene expression by L1000 assay

Increased expression (91):
- PHLDA2 (pleckstrin homology like domain family A member 2)
- GFPT1 (glutamine--fructose-6-phosphate transaminase 1)
- LARP6 (La ribonucleoprotein 6, translational regulator)
- FOSL1 (FOS like 1, AP-1 transcription factor subunit)
- OSR2 (odd-skipped related transciption factor 2)
- LDLR (low density lipoprotein receptor)
- 1060P11.3
- SERPINB2 (serpin family B member 2)
- IGL (immunoglobulin lambda locus)
- TRIB3 (tribbles pseudokinase 3)
- IFI27 (interferon alpha inducible protein 27)
- ARMCX3 (armadillo repeat containing X-linked 3)
- H1-0 (H1.0 linker histone)
- JUN (Jun proto-oncogene, AP-1 transcription factor subunit)
- CPE (carboxypeptidase E)
- CD55 (CD55 molecule (Cromer blood group))
- IER3 (immediate early response 3)
- IFRD1 (interferon related developmental regulator 1)
- KRT14 (keratin 14)
- HLA-E (major histocompatibility complex, class I, E)
- NFIL3 (nuclear factor, interleukin 3 regulated)
- UFM1 (ubiquitin fold modifier 1)
- SERPINE1 (serpin family E member 1)
- PTGS2 (prostaglandin-endoperoxide synthase 2)
- SPON2 (spondin 2)
- GAB2 (GRB2 associated binding protein 2)
- MCL1 (MCL1 apoptosis regulator, BCL2 family member)
- NUCB2 (nucleobindin 2)
- TNFAIP3 (TNF alpha induced protein 3)
- RGS5 (regulator of G protein signaling 5)
- IER5 (immediate early response 5)
- KLF6 (KLF transcription factor 6)
- NFKBIA (NFKB inhibitor alpha)
- TAF1D (TATA-box binding protein associated factor, RNA polymerase I subunit D)
- SPRED2 (sprouty related EVH1 domain containing 2)
- EGR1 (early growth response 1)
- RGCC (regulator of cell cycle)
- EMP1 (epithelial membrane protein 1)
- ATF3 (activating transcription factor 3)
- HERPUD1 (homocysteine inducible ER protein with ubiquitin like domain 1)
- VEGFA (vascular endothelial growth factor A)
- TNIP1 (TNFAIP3 interacting protein 1)
- LAMB3 (laminin subunit beta 3)
- RND3 (Rho family GTPase 3)
- GADD45A (growth arrest and DNA damage inducible alpha)
- VWF (von Willebrand factor)
- WDR45 (WD repeat domain 45)
- TLE1 (TLE family member 1, transcriptional corepressor)
- IL6 (interleukin 6)
- XIST (X inactive specific transcript)
- PTX3 (pentraxin 3)
- CXCL2 (C-X-C motif chemokine ligand 2)
- XBP1 (X-box binding protein 1)
- CCL20 (C-C motif chemokine ligand 20)
- GPRC5A (G protein-coupled receptor class C group 5 member A)
- MMP1 (matrix metallopeptidase 1)
- CTTN (cortactin)
- CXCL3 (C-X-C motif chemokine ligand 3)
- CRABP2 (cellular retinoic acid binding protein 2)
- ASS1 (argininosuccinate synthase 1)
- ARMCX1 (armadillo repeat containing X-linked 1)
- SARS1 (seryl-tRNA synthetase 1)
- STC2 (stanniocalcin 2)
- TFAP2A (transcription factor AP-2 alpha)
- IL1A (interleukin 1 alpha)
- DUSP1 (dual specificity phosphatase 1)
- BAG3 (BAG cochaperone 3)
- PPP1R15A (protein phosphatase 1 regulatory subunit 15A)
- G0S2 (G0/G1 switch 2)
- MAFF (MAF bZIP transcription factor F)
- MGLL (monoglyceride lipase)
- DUSP6 (dual specificity phosphatase 6)
- GBP1 (guanylate binding protein 1)
- GABRP (gamma-aminobutyric acid type A receptor subunit pi)
- SOD2 (superoxide dismutase 2)
- ISG20 (interferon stimulated exonuclease gene 20)
- TRIM2 (tripartite motif containing 2)
- HLA-DQA1 (major histocompatibility complex, class II, DQ alpha 1)
- RELB (RELB proto-oncogene, NF-kB subunit)
- CXCL8 (C-X-C motif chemokine ligand 8)
- GUSBP11 (GUSB pseudogene 11)
- HSPA1A (heat shock protein family A (Hsp70) member 1A)
- SPARCL1 (SPARC like 1)
- HLA-B (major histocompatibility complex, class I, B)
- NUPR1 (nuclear protein 1, transcriptional regulator)
- ITGA5 (integrin subunit alpha 5)
- GABPB1 (GA binding protein transcription factor subunit beta 1)
- TIPARP (TCDD inducible poly(ADP-ribose) polymerase)
- FOSB (FosB proto-oncogene, AP-1 transcription factor subunit)
- DHRS7 (dehydrogenase/reductase 7)
- DDIT3 (DNA damage inducible transcript 3)

Decreased expression (97):
- RPS11 (ribosomal protein S11)
- CCNA2 (cyclin A2)
- MARCKSL1 (MARCKS like 1)
- TCN1 (transcobalamin 1)
- GPX2 (glutathione peroxidase 2)
- AKR1C2 (aldo-keto reductase family 1 member C2)
- PTER (phosphotriesterase related)
- ALDH1A1 (aldehyde dehydrogenase 1 family member A1)
- ADD3 (adducin 3)
- PROS1 (protein S)
- SERPINE2 (serpin family E member 2)
- CEMIP2 (cell migration inducing hyaluronidase 2)
- FABP5 (fatty acid binding protein 5)
- STRA13
- PHACTR2 (phosphatase and actin regulator 2)
- GPX3 (glutathione peroxidase 3)
- BIRC5 (baculoviral IAP repeat containing 5)
- HMGB3 (high mobility group box 3)
- HADH (hydroxyacyl-CoA dehydrogenase)
- FLRT3 (fibronectin leucine rich transmembrane protein 3)
- IGFBP4 (insulin like growth factor binding protein 4)
- ICMT (isoprenylcysteine carboxyl methyltransferase)
- APLP2 (amyloid beta precursor like protein 2)
- LSM3 (LSM3 homolog, U6 small nuclear RNA and mRNA degradation associated)
- MPHOSPH9 (M-phase phosphoprotein 9)
- SLC1A1 (solute carrier family 1 member 1)
- TSEN2 (tRNA splicing endonuclease subunit 2)
- B3GNT1
- FGB (fibrinogen beta chain)
- FGFR3 (fibroblast growth factor receptor 3)
- CYP4F3 (cytochrome P450 family 4 subfamily F member 3)
- POLE2 (DNA polymerase epsilon 2, accessory subunit)
- NFATC3 (nuclear factor of activated T cells 3)
- DLGAP5 (DLG associated protein 5)
- NTS (neurotensin)
- KCNMA1 (potassium calcium-activated channel subfamily M alpha 1)
- PXMP2 (peroxisomal membrane protein 2)
- PRKCB (protein kinase C beta)
- HOXC6 (homeobox C6)
- PCNA (proliferating cell nuclear antigen)
- CASP6 (caspase 6)
- GINS2 (GINS complex subunit 2)
- CDK1 (cyclin dependent kinase 1)
- GGH (gamma-glutamyl hydrolase)
- DTL (denticleless E3 ubiquitin protein ligase adapter)
- RAD51C (RAD51 paralog C)
- F2R (coagulation factor II thrombin receptor)
- SEPHS1 (selenophosphate synthetase 1)
- SPP1 (secreted phosphoprotein 1)
- TSKU (tsukushi, small leucine rich proteoglycan)
- TMEM47 (transmembrane protein 47)
- NUP210 (nucleoporin 210)
- FGA (fibrinogen alpha chain)
- PSPH (phosphoserine phosphatase)
- ST3GAL5 (ST3 beta-galactoside alpha-2,3-sialyltransferase 5)
- AKAP7 (A-kinase anchoring protein 7)
- AKR1C1 (aldo-keto reductase family 1 member C1)
- TGFBR2 (transforming growth factor beta receptor 2)
- SKP1 (S-phase kinase associated protein 1)
- CRIP2 (cysteine rich protein 2)
- HMMR (hyaluronan mediated motility receptor)
- CXCL14 (C-X-C motif chemokine ligand 14)
- MAD2L1 (mitotic arrest deficient 2 like 1)
- DLEU1 (deleted in lymphocytic leukemia 1)
- MAP2K6 (mitogen-activated protein kinase kinase 6)
- TOP2A (DNA topoisomerase II alpha)
- PLK1 (polo like kinase 1)
- TESC (tescalcin)
- UGDH (UDP-glucose 6-dehydrogenase)
- PRSS23 (serine protease 23)
- LIPA (lipase A, lysosomal acid type)
- TMEM14A (transmembrane protein 14A)
- TCTN1 (tectonic family member 1)
- LBH (LBH regulator of Wnt signaling pathway)
- VCAN (versican)
- SLC27A2 (solute carrier family 27 member 2)
- CLU (clusterin)
- CALD1 (caldesmon 1)
- CARHSP1 (calcium regulated heat stable protein 1)
- PAWR (pro-apoptotic WT1 regulator)
- CPS1 (carbamoyl-phosphate synthase 1)
- TCIM (transcriptional and immune response regulator)
- TSPAN6 (tetraspanin 6)
- ALDH3A2 (aldehyde dehydrogenase 3 family member A2)
- IMPA2 (inositol monophosphatase 2)
- KIF14 (kinesin family member 14)
- ASF1B (anti-silencing function 1B histone chaperone)
- ID1 (inhibitor of DNA binding 1)
- UPK1B (uroplakin 1B)
- UCHL1 (ubiquitin C-terminal hydrolase L1)
- RPA3 (replication protein A3)
- MYCBP (MYC binding protein)
- ALDH3A1 (aldehyde dehydrogenase 3 family member A1)
- AKR1C3 (aldo-keto reductase family 1 member C3)
- NPY (neuropeptide Y)
- LBR (lamin B receptor)
- EML4 (EMAP like 4)

Gene set: BRD-K33272502_DG-041_A549_24.0_h_40.0_um
